# GSE127251 Ucp1-KO 30C HFDiet Mm InguinalWAT

Organism: Homo sapiens
Source: Enrichr library Diabetes Perturbations GEO 2022
Set type: genes differentially expressed in disease samples or models against controls
Resource: https://appyters.maayanlab.cloud/#/Gene_Expression_T2D_Signatures

Up-regulated or higher (128):
AADAC, ABCC8, ACAN, ACOX2, AHSG, AICDA, AIFM3, ALAS2, ALB, ALDOB, ALOX15, ANKDD1A, APELA, APOA1, APOA2, APOA5, APOB, APOC3, APOH, ASGR1, BDNF, BHMT, BPIFB2, BPIFB3, BRICD5,
C1QTNF3, C8B, CADPS, CCDC27, CD207, CFAP221, CHST13, CLEC12B, CNTN3, COL9A2, CPN1, CPS1, CYP26A1, CYP27B1, CYTL1, DCLK3, DLK2, DNAH9, DPF1, EFNB3, EPYC, FABP3, FAM47E, FGA, FGB,
FGF13, FGG, FSD1, GABRB3, GABRR2, GAS2L2, GC, GCK, GCKR, GPR21, GRIN2A, GYPA, HAO1, HMCN2, HMGCLL1, HRG, HRK, IGFLR1, INA, KCNG4, KCNK10, KLF1, KLHL10, KNG1, LEP,
LIN7B, LIPF, LRRC71, LYPD2, MAGEB18, MAT1A, MFAP4, MLC1, MPO, MPPED1, MRI1, MSLN, MSMP, MYCN, MYH4, NKAIN4, NKX2-1, NPAS1, NPTX1, OPTC, OTC, PAK6, PEG10, PKP1, PLN,
PPFIA3, PRKAG3, PROC, PTX3, PZP, RAG1, RERGL, SAMD12, SERPINF2, SEZ6, SFRP5, SLC10A1, SLC22A14, SOX9, SPINK2, STMN4, SULT1E1, TACR3, TAT, TG, THBS1, TMPRSS7, TPH2, TTR, UBAP1L,
UNC13C, VSNL1, ZMYND12

Study: GSE127251
